# CRCGN017_MCF10A.TP53.M_24H:N08

Organism: Homo sapiens
Source: Harmonizome dataset Carcinogenome Chemical Perturbation Carcinogenicity Signatures
Set type: small molecule perturbation
Association: gene-small molecule perturbation associations by differential expression of gene following small molecule perturbation
Measurement: gene expression by L1000 assay

ethylbenzene 33.43 um perturbation at 24 h in MCF10A.TP53.M (Carcinogenome)

Increased expression (11):
USP6NL, ADAM10, KDM5D, INTS3, EIF1AY, DDX3Y, HOXA10, HSD17B11, USP9Y, DENND2D, UTY

Decreased expression (13):
- CCNB1 (cyclin B1)
- HMG20B (high mobility group 20B)
- LYPLA1 (lysophospholipase 1)
- THAP11 (THAP domain containing 11)
- LOC124905557 (eukaryotic translation initiation factor 1A, X-chromosomal)
- NR2F6 (nuclear receptor subfamily 2 group F member 6)
- PUDP (pseudouridine 5'-phosphatase)
- OCEL1 (occludin/ELL domain containing 1)
- GDF15 (growth differentiation factor 15)
- SMC1A (structural maintenance of chromosomes 1A)
- KDM6A (lysine demethylase 6A)
- ZRSR2 (zinc finger CCCH-type, RNA binding motif and serine/arginine rich 2)
- KDM5C (lysine demethylase 5C)
